Markers Screenedina Cell-Based Validated GSE90133 1
Homo sapiens, Enrichr library RNAseq Automatic GEO Signatures Human

Study: GSE90133
Set type: genes differentially expressed between conditions of a GEO RNA-seq study

Up-regulated or higher (250):
ABCG1, ABTB1, AC011290.5, ADORA2A, AGAP3, AKAP8L, AKR1C1, ANKZF1, AQP7, ARRDC1, ASB4, ATOSB, ATP1A3, AZIN2, B3GNT7, B4GALT3, BAZ2A, BBS12, BCORL1, BORCS6, BRSK2, BTD, C1orf21, C1QL4, C9orf85,
CAMK2G, CAMSAP3, CASKIN1, CBARP, CBFA2T2, CCDC110, CCNP, CD70, CDC34, CDKN1C, CDKN2D, CGN, CHAD, CHST1, CISH, COL22A1, CPSF1, CPT1C, CREB3L1, CYP2F1, DACT3, DBP, DIRAS1, DLG4, DNAJB5,
DNASE1L1, DVL1, EFNA3, ERCC5, EVA1B, FAM117A, FAM131A, FBXL20, FBXO46, FGD1, FKBP1B, FOXA2, FOXO4, FRAT1, FSBP, FXYD7, GAB2, GAL3ST1, GAS7, GATAD2B, GID4, GKAP1, GLI1, GMPR, GNAZ,
GRB7, H1-0, H1-10, HABP4, HDAC5, HECA, HES7, HIP1R, HMG20B, HYPK, IFI27L1, IGFBP4, IL22RA1, INSR, ITGA10, JADE1, KCNJ11, KLHL24, KMT5C, LARP6, LCORL, LGI3, LMOD1, LMTK1, LMX1B,
LPCAT4, LRFN3, LRRC20, LRRC39, LRRC42, LSMEM1, LURAP1L, MAP3K10, MARCHF9, MARK4, MAST1, MEIOB, MICA, MICB, MIR1199, MMP14, MRPL34, MTMR11, MTSS2, MYCL, MYH14, MYPOP, NAA80, NHERF1, NKX2-8,
NKX6-1, NOVA2, NR6A1, NUDT18, NXPH3, ODAD1, OLFML2A, PALM, PALM3, PAX9, PCGF2, PER1, PGF, PGPEP1, PHF1, PHF21A, PHF21B, PHF7, PHLDB3, PIK3CD, PIM1, PLAG1, PLBD1, PLCD3, PLCXD1,
PLEKHH3, PMM1, PNPLA2, PNPLA7, POU2F2, PPP1R14A, PPP2R5B, PREX1, PRKD2, PROCA1, PRPH, PRR36, PRRT1, PRRT2, PWWP2B, RAB3A, RBAK-RBAKDN, RBM44, RFX2, RGS14, RGS9, RGS9BP, RHOBTB2, RHOF, RITA1,
RNF112, RP11-188C12.2, RP11-302B13.1, RP11-302B13.5, RP3-407E4.3, RP5-1187M17.10, RP5-994D16.11, RPS19P3, RPS4Y1, RPS6KA1, RTN4RL2, SAT2, SBK1, SEPTIN5, SIRT4, SIX4, SKOR1, SLC35E2A, SLC35E4, SLC38A2, SLC6A16, SMIM14, SNAP47, SNORC, SOWAHD,
SPHK1, SPSB1, SPSB2, SRGAP2B, SRGAP2C, SRRM3, STAC2, STARD10, STARD5, STK32C, STKLD1, SV2B, TCF21, TCP11L2, TEAD3, TESK2, TGFB1, TGFBR3, THRA, TIGD3, TIPE1, TMCC2, TMEM198, TMEM60, TMEM91,
TNFSF12, TNFSF9, TRAF7, TRIM3, TRIP10, TSC22D4, TSSK3, TTC9C, TWIST2, UBTD1, UBXN7, ULK1, VGLL3, VSIG10L, WHRN, WIPI1, WNT5A, WNT5B, YPEL3, ZBTB16, ZCWPW2, ZNF358, ZNF467, ZNF581, ZNRF1

Down-regulated or lower (250):
ABCA12, ABCE1, AC006011.4, ACADM, ACADSB, ACTR10, ADGRF4, AGGF1P1, AIPL1, AK4, ANKFY1, AP3M2, AQR, ARPIN-AP3S2, ARSD, ASNSD1, ATP6V1D, ATP9B, B4GALNT2, BCLAF1, BLOC1S2, BRCC3, BTC, C22orf42, C6orf141,
C8orf48, CACNA2D1, CAP2, CCL2, CCND1, CDK6, CECR7, CEP41, CHAMP1, CHMP4C, CHRNB2, CLCC1, COQ7, CRCP, CREBBP, CTC-487M23.8, CXCL1, CXCL2, CXCL3, CXCL5, CYB561D2, CYP1B1, DDX5, DNAJC11, DTWD2,
DUXAP9, EIF3CL, EIF4G2, ENC1, EPC1, EPC2, ERMARD, EXOG, FAM111A, FAM120AOS, FAS, FBXL3, FER, FERMT1, FERRY3, FGF12, FKRP, FLRT1, G3BP1, GDAP1, GOLGA1, GOSR2, GPR27, GSPT2, GTF2H2C,
GTPBP10, GUF1, H2BC18, HECW2, HNF4G, ICOSLG, ID2, ID3, IGFBP3, IGFN1, KAT6B, KIF28P, KTI12, L3MBTL2, LAP3, LCMT2, LPCAT1, LSG1, LYRM2, MAK16, MALL, MANEA, MCPH1, MED10, METTL25,
MGA, MGAT2, MLH1, MSTO1, MTHFS, MYO1B, NAP1L2, NAP1L3, NBN, NBPF1, NCDN, NEFL, NFKB1, NIFK, NIPSNAP3A, NOC3L, NPIPA5, ODC1, OSGIN1, PBRM1, PCDHA11, PCDHA5, PCDHB2, PCLO, PFKFB3,
PHF11, PIGM, PIGW, PNMA1, POGK, POLR1A, POLR3B, PRR22, PTENP1, PTPRG, PTS, PUM3, PYROXD1, QTRT2, RABEP1, RABL3, RAI2, RANBP17, RBM12B, RBM39, RBM4B, RC3H1, RIMKLB, RIOX2, ROCK2,
RP11-235E17.2, RP11-438J1.1, RP11-453E17.3, RP11-561B11.2, RP11-611O2.3, RP3-461F17.3, RPGRIP1L, RPP40, RRP15, SAMD15, SAMD9L, SAYSD1, SBDSP1, SCAF8, SCRN3, SDSL, SERPINB8, SETD4, SETMAR, SH2D4A, SKIL, SLAMF7, SLC16A6, SLC1A4, SLC25A13,
SLC35D1, SLC5A6, SLC7A11, SLCO2B1, SMG5, SPAG1, SPIN3, SPRN, SRSF6, SRSF7, SRXN1, STAG1, STAT1, SUSD5, TCTN3, THAP1, TIMM10B, TLCD3A, TLN2, TMED6, TMEM131, TMEM165, TMEM185B, TMEM9B, TNFSF14,
TOE1, TPP2, TRA2B, TRMT13, TRMT61A, TRNT1, TSR1, TTC3P1, TTLL7, UBP1, UBQLN2, UBXN8, UGT2A3, USP16, UTP14A, UTP15, UTP20, UTP23, VPS36, VPS52, VRK2, WARS1, XYLB, ZBED2, ZBTB24,
ZC3H7A, ZDHHC21, ZNF10, ZNF112, ZNF180, ZNF181, ZNF202, ZNF223, ZNF268, ZNF275, ZNF300, ZNF302, ZNF41, ZNF502, ZNF512, ZNF518A, ZNF549, ZNF587B, ZNF594, ZNF670, ZNF708, ZNF75A, ZNF765, ZNF780B, ZSCAN31
